# IRF8

Organism: Homo sapiens
Source: ChEA3 benchmark signatures
Content: genes that change after knockdown of a transcription factor in a lymphoblastoid line

Genes (600):
A2M, AAR2, AASS, ABCA6, ABCC5, ABCC9, ABCD3, ABHD15, ABHD6, ACKR1, ACKR3, ACOT8, ACP4, ACTN1, ACTR6, ACTR8, ADAM17, ADI1, ADIRF, ADPRS, AFAP1L2, AGA, AGAP1, AGO1, AIMP2,
AKR7A3, AMMECR1, ANKRD22, ANKRD37, ANTKMT, APOL3, AQP9, ARHGDIA, ARIH2OS, ARL5A, ARMCX3, ARRDC3, ARV1, ASF1A, ASS1, ATG14, ATL3, ATP6V0D2, ATP6V1D, ATP8A1, ATP8B4, ATP9B, ATXN1, BABAM1, BAMBI,
BBS2, BCAR3, BIRC3, BRIX1, C1GALT1, C1orf122, C2orf15, C6orf120, C8orf58, C9orf40, CA5B, CACNA1A, CACNA1S, CAMK1, CARHSP1, CASP3, CASP4, CAVIN3, CBFA2T3, CC2D1A, CCDC137, CCDC90B, CCL22, CCND2, CCR2,
CCR7, CD1C, CD1D, CD69, CD74, CD81, CD82, CD93, CD96, CDC42BPA, CDCA3, CDH15, CDH16, CDK2, CDK5RAP2, CEBPB, CENPA, CENPQ, CENPW, CEP128, CEP135, CEP55, CFD, CGAS, CGN,
CHCHD6, CHORDC1, CHPT1, CHST7, CIITA, CLEC17A, CLIC6, CLK1, CLLU1-AS1, CMAS, CNN3, CNOT3, COL5A1, COPB2, COQ2, COQ6, CORO1C, COX6C, CPLANE2, CREB1, CREBZF, CRIM1, CRKL, CRYBG1, CRYL1,
CSNK1A1, CTRL, CUTALP, CXCL10, CXCL14, CXCL8, CXCL9, CXCR4, DACT1, DBNDD1, DCLRE1A, DDR2, DDRGK1, DDX52, DENND3, DESI2, DET1, DGCR6, DHRS9, DICER1, DNAJA2, DNAJB9, DOK3, DONSON, DPYSL4,
DUS1L, DUS2, DYNC1I2, DYNLT1, EDA2R, EEF2K, EID1, ELF1, ELK1, ELP3, ENPP2, ENPP4, ENTPD5, EOLA1, EPB41L3, EPSTI1, ERICH3, ERLIN2, ERRFI1, FADS1, FAM107B, FAM193B, FAM209B, FAM32A, FAM53A,
FBXO10, FBXO21, FCER2, FCGRT, FECH, FEZ1, FFAR2, FGFR4, FIBP, FKBP2, FKBP4, FMNL3, FN3KRP, FNBP4, FOSL2, FOXA3, FOXC1, FRG1, FSCN1, FTL, FUNDC1, FUT8, GABPB1, GADD45A, GADD45B,
GALE, GALK1, GALNT11, GART, GBP4, GCAT, GFUS, GINM1, GLUD1, GMCL1, GMEB2, GNG11, GNG7, GNL3, GPAT3, GPER1, GPNMB, GPR146, GPR15LG, GPX7, GRAMD1A, GUSBP4, GYPC, HABP4, HACD3,
HACL2, HBEGF, HELLS, HERC4, HK1, HLA-DOB, HMGXB4, HPSE, HS3ST1, HSP90AB2P, HVCN1, ICE2, ID2, IFNA21, IGF1R, IGF2R, IGIP, IKBIP, IKBKE, IL1B, IL27RA, IL32, ILK, ING2, INSIG2,
INTS2, IP6K1, IRF4, IRF8, ITGA1, ITGA4, ITGAE, ITGB5, ITPK1, IVNS1ABP, JAZF1, JRK, JTB, JUND, KAT5, KATNB1, KAZALD1, KCNMB1, KCNMB2, KCTD11, KDM3B, KIAA0930, KIAA1328, KIAA1671, KIF1C,
KLHDC9, KLHL9, KPNA3, KRT18, LACTB, LANCL2, LARP1B, LAX1, LEPROT, LIN7A, LINC00158, LMTK2, LONP2, LRRC8B, LSM8, LTA, LYLDT1, LYPD6B, MAML2, MAP2K2, MAP3K1, MAP3K4, MAP3K9, MAPKAP1, MARF1,
MCF2L2, MED28, MEGF8, METTL22, METTL25B, MFHAS1, MGMT, MIEF1, MINDY1, MIPEP, MIR155HG, MIR345, MMGT1, MOB3A, MON2, MORC2-AS1, MPC1, MPC2, MRPL37, MRTFA, MS4A7, MSRB1, MT1A, MT1G, MTDH,
MTMR11, MTMR2, MTMR4, MX2, MYBPC2, MYO1D, N4BP2, N4BP2L1, NACC2, NCBP1, NCDN, NCEH1, NDUFS3, NDUFV3, NEK1, NETO2, NEURL3, NFKBIL1, NIBAN2, NIPA1, NIPSNAP3A, NKD2, NLGN2, NLRP3, NMT1,
NPL, NR1D2, NR3C1, NRK, NSMCE3, NUB1, NUDT14, OAS3, OR7E14P, PAK1IP1, PAK2, PALD1, PAPSS2, PARP10, PARP14, PAXIP1-AS2, PCBP2, PCDHA11, PCYOX1L, PEX11A, PFDN2, PFKFB3, PFKL, PFKP, PGK1,
PHF14, PI4K2B, PIGA, PIGF, PIGR, PIK3CG, PIM1, PKM, PKP4, PLA2G4C, PLEC, PLEKHG1, PLIN2, PLPP5, PLS3, PLXDC2, PLXNC1, PMM1, POFUT4, POLE2, POLR1D, POLR1G, PPP1R14A, PPP4R1, PRAF2,
PREB, PRICKLE3, PRKCB, PRKCH, PRRT3, PSMC3, PSMC3IP, PSME4, PTGER4, PTPN4, PTRH2, RAB13, RAB33A, RAB3C, RAB3IP, RAPGEF2, RASA1, RASA3, RASSF4, RASSF6, RBBP8, RBM43, RCBTB1, RCCD1, RGL1,
RGS2, RHBDD3, RHBDF2, RHOBTB2, RHOG, RHOQ, RMI1, RNF114, RNF144A, RNF157, RNY5, RPEL1, RPL13P5, RPS19BP1, RPS6, RPUSD4, RRAD, RRP1B, RTL8A, SAR1B, SARS1, SCAMP2, SDC1, SEC63, SGK1,
SH2D1A, SH3BP2, SHLD1, SHMT2, SIRT4, SIX5, SLA, SLC16A3, SLC17A3, SLC1A4, SLC25A10, SLC25A43, SLC26A6, SLC2A1, SLC35D4, SLC35F3, SLC38A2, SLC5A10, SLC75A1, SLC8A3, SMAD7, SMG9, SNAPIN, SNORA14B, SNRPD1,
SNW1, SNX11, SNX13, SOX4, SP140, SP140L, SPIN3, SPTSSA, SRCAP, SRPK1, SRPRB, SSTR2, ST7L, STAT5B, STK38L, STX16, STX1A, STX4, SUMF1, SUSD5, SYNJ1, TAF12, TAGLN3, TAPBP, TATDN3,
TBC1D10A, TBC1D9, TBCK, TC2N, TESK2, TGM5, TLE6, TLR4, TMED4, TMEM108, TMEM119, TMEM143, TMEM145, TMEM183A, TMEM200A, TMEM245, TMEM80, TMOD1, TMSB15B, TNFRSF10D, TNFRSF11B, TNFRSF4, TNFRSF9, TNIP1, TNPO3,
TNS3, TOGARAM1, TOMM34, TPRKB, TRABD2A, TRAIP, TRIM33, TRMT10A, TSLIG1, TUBB2A, TUBB2B, TXN2, TXNDC11, TXNDC15, TXNDC9, TXNL4A, UBE2N, UBE2T, UBE3A, UBE4A, UBL4A, UCHL5, UEVLD, UIMC1, UNC13D,
UNQ6494, UPB1, UPF3A, USF1, UXT, VCPKMT, VEZF1, VPS37B, WDR48, WDR83, WDR83OS, WDR90, WEE1, WTIP, XPA, XPNPEP1, XPOT, YME1L1, YTHDC2, YWHAE, ZBTB22, ZBTB33, ZC3H15, ZCCHC7, ZFP62,
ZNF12, ZNF16, ZNF22, ZNF222, ZNF232, ZNF292, ZNF296, ZNF324, ZNF334, ZNF414, ZNF426, ZNF500, ZNF503, ZNF525, ZNF552, ZNF607, ZNF611, ZNF649, ZNF691, ZNF700, ZNF740, ZNF784, ZNF792, ZNF841, ZNHIT2
